Organism: Homo sapiens
Source: Harmonizome dataset Carcinogenome Chemical Perturbation Carcinogenicity Signatures
Set type: small molecule perturbation
Association: gene-small molecule perturbation associations by differential expression of gene following small molecule perturbation
Measurement: gene expression by L1000 assay

Increased expression (59):
- IKBKE (inhibitor of nuclear factor kappa B kinase subunit epsilon)
- SMIM40 (small integral membrane protein 40)
- PRR15L (proline rich 15 like)
- PLP2 (proteolipid protein 2)
- RFNG (RFNG O-fucosylpeptide 3-beta-N-acetylglucosaminyltransferase)
- PIK3CA (phosphatidylinositol-4,5-bisphosphate 3-kinase catalytic subunit alpha)
- DLK1 (delta like non-canonical Notch ligand 1)
- RNPS1 (RNA binding protein with serine rich domain 1)
- SLC27A3 (solute carrier family 27 member 3)
- PECR (peroxisomal trans-2-enoyl-CoA reductase)
- HAT1 (histone acetyltransferase 1)
- ADTRP (androgen dependent TFPI regulating protein)
- PPOX (protoporphyrinogen oxidase)
- RFX5 (regulatory factor X5)
- IGSF6 (immunoglobulin superfamily member 6)
- SLFN12 (schlafen family member 12)
- MAMLD1 (mastermind like domain containing 1)
- PHKG2 (phosphorylase kinase catalytic subunit gamma 2)
- HPGDS (hematopoietic prostaglandin D synthase)
- INO80D (INO80 complex subunit D)
- KLRB1 (killer cell lectin like receptor B1)
- DNPH1 (2'-deoxynucleoside 5'-phosphate N-hydrolase 1)
- NDUFB5 (NADH:ubiquinone oxidoreductase subunit B5)
- ADAMDEC1 (ADAM like decysin 1)
- GJB4 (gap junction protein beta 4)
- PIGR (polymeric immunoglobulin receptor)
- DNAAF3 (dynein axonemal assembly factor 3)
- ERN2 (endoplasmic reticulum to nucleus signaling 2)
- ZNF671 (zinc finger protein 671)
- SECTM1 (secreted and transmembrane 1)
- PON2 (paraoxonase 2)
- THOC6 (THO complex subunit 6)
- GABRA1 (gamma-aminobutyric acid type A receptor subunit alpha1)
- NEUROD6 (neuronal differentiation 6)
- DNMT3A (DNA methyltransferase 3 alpha)
- NR2E1 (nuclear receptor subfamily 2 group E member 1)
- FOXF2 (forkhead box F2)
- BICDL1 (BICD family like cargo adaptor 1)
- ZNF14 (zinc finger protein 14)
- CHIT1 (chitinase 1)
- KLRG1 (killer cell lectin like receptor G1)
- HLA-DMB (major histocompatibility complex, class II, DM beta)
- PLA2G4A (phospholipase A2 group IVA)
- FPR3 (formyl peptide receptor 3)
- ACR (acrosin)
- FCRLB (Fc receptor like B)
- FGFR2 (fibroblast growth factor receptor 2)
- SCGB1A1 (secretoglobin family 1A member 1)
- PPARG (peroxisome proliferator activated receptor gamma)
- CSF1 (colony stimulating factor 1)
- SLC17A7 (solute carrier family 17 member 7)
- CCL11 (C-C motif chemokine ligand 11)
- CYSLTR2 (cysteinyl leukotriene receptor 2)
- SH2D2A (SH2 domain containing 2A)
- DAD1 (defender against cell death 1)
- TNFSF18 (TNF superfamily member 18)
- NKX2-5 (NK2 homeobox 5)
- DUSP9 (dual specificity phosphatase 9)
- UGT2B17 (UDP glucuronosyltransferase family 2 member B17)

Decreased expression (24):
ANXA3, WASHC4, TM9SF3, GAB2, KRT14, HEBP1, HERC1, PARP1, CAP1, EP400, SHOC2, CDK2, NELFA, SLC35B1, MCM6, KDM3A, AMDHD2, SEC61A1, CXCL2, TXLNA, MCM10, UBE2C, TRPC4AP, RPP25

Gene set: CRCGN015_MCF10A_48H:J01
hydrazobenzene 101.98 um perturbation at 48 h in MCF10A (Carcinogenome)
